Programming Orphan Nuclear Nr4A3 GSE143512 1
Mus musculus, Enrichr library RNAseq Automatic GEO Signatures Mouse

Study: GSE143512
Set type: genes differentially expressed between conditions of a GEO RNA-seq study

Up-regulated or higher (250):
1700025G04Rik, 9930111J21Rik1, Abcb1a, Abcb9, Abhd2, Ablim1, Acss1, Actn1, Adgrg5, Adora2a, Aff3, Agpat3, Akap13, Als2cl, Anxa5, Apaf1, Apol7e, Aqp9, Arhgap4, Arhgap9, Arid5a, Arl4c, Arl4d, Arl5c, Armc7,
Arsb, Art2b, Asap1, Asf1b, Atp8b4, Bin2, Bnip3l, Btg2, Card11, Card6, Casp7, Ccng2, Ccr5, Cd27, Cd7, Cd72, Cd9, Cdkn1b, Cdkn2d, Celsr1, Chd7, Coro1b, Cotl1, Csnk1g2, Ctla2a,
Ctla2b, Ctsd, Ctsw, Cux1, Cxcr3, Cxcr5, Cyth1, Ddit4, Depdc1b, Dgka, Dnah8, Dok2, Dop1b, Ehd3, Entrep3, Eomes, Epsti1, Ets1, F2r, F2rl1, Fcgrt, Fgr, Fut8, Fyb1, Fyn,
Gimap4, Gimap6, Gnai2, Gpr107, Gpsm2, Gramd1b, Gramd2b, Gramd4, Grk6, Gzmm, H2-Q4, H2az2, Heg1, Hexb, Hgsnat, Hid1, Hivep2, Hpcal1, Hsd11b1, Dap, Ifi203, Ifi206, Ifi208, Ifi213, Ifi27l2a,
Ifit1bl1, Ifit3, Ifitm10, Ifnar1, Ifnar2, Ifngr1, Ikbke, Ikzf3, Il10rb, Il16, Il21r, Il7r, Irf7, Itga6, Itpkb, Itpr2, Jak1, Katnb1, Kbtbd11, Kcnc1, Klrd1, Laptm5, Lax1, Lbh, Limk1,
Lsp1, Ltb, Ly6c2, Lyst, Map3k1, Map4k4, Mef2a, Mef2d, Mical1, Ms4a4c, Ncf4, Nipal3, Nod1, Cnp, Nsg2, Id3, Pacsin1, Pak6, Pakap, Parm1, Pbxip1, Pcdhgc3, Pdcd4, Pde2a, Pdgfb,
Pdlim1, Peak1, Pglyrp1, Pglyrp2, Pik3ap1, Pink1, Pld3, Plek, Pltp, Pou6f1, Ppm1h, Mbp, Prkcb, Ptk2b, Ptp4a3, Ptpn12, Rab11fip4, Rab37, Rac2, Rasgrp1, Rassf2, Rcbtb1, Rgs3, Rigi, Rnf157,
Rnf167, Rps6ka5, Sbk1, Scart2, Scml4, Selenop, Sell, Septin1, Septin6, Sesn3, Sgip1, Sh2b3, Sh2d1a, Sh2d3c, Sidt1, Sidt2, Slamf6, Slc12a7, Slc14a1, Slc16a5, Slc27a4, Slc9a9, Slfn1, Smad3, Smarca2,
Smpdl3b, Snn, Sorl1, Sp100, Spata13, Ssh1, Ssh2, St3gal6, Sun2, Susd6, Tbc1d22b, Tbc1d2b, Tcf7, Tcp11l2, Tecpr1, Tgfbr1, Tgfbr2, Themis, Tle4, Tlr1, Tm6sf1, Tmc8, Tmem229b, Tmem71, Tnfaip8l1,
Tnfrsf26, Tnfsf8, Tox2, Traf3ip2, Trdc, Treml2, Trim12a, Trim26, Trim34a, Trim56, Trp53i11, Trp53inp1, Ttyh3, Twf2, Txk, Uba7, Ube2h, Ugcg, Unc5cl, Utrn, Vrk3, Vwa5a, Ypel3, Zcchc18, Zfp362

Down-regulated or lower (250):
Abce1, Abcf2, Adarb1, Adk, Alcam, Amd1, Apoo, Arl5a, Aven, Basp1, Batf3, Baz1a, Bmi1, Brix1, C1qbp, Cacybp, Carnmt1, Cars1, Ccdc137, Ccdc43, Cd40lg, Cdk8, Cdv3, Cep170, Cfap91,
Clns1a, Cops2, Coro2a, Cse1l, Ctps1, Cul2, Ddx1, Ddx20, Ddx3x, Dis3, Dnaja2, Dnajc11, Eif1a, Eif1ax, Eif2a, Eif2b1, Eif2b5, Eif2s1, Eif2s2, Eif3j2, Eif4e, Eif5, Elp1, Ergic1, Ero1a,
Etf1, Fabp5, Fam185a, Fam98a, Fam98b, Farsb, Fastkd2, Fbxo9, Fdx2, Fkbp3, Fktn, Ftsj3, Galnt3, Gcnt1, Gcsh, Ggh, Gk, Glmn, Gm4204, Gm9531, Gmps, Gng5, Gnl3, Gnpnat1, Gpr68,
Grsf1, Gspt1, Gsto1, Gtf2f2, Gtpbp4, Havcr2, Hdac2, Heatr3, Hells, Hmga1, Hnrnpll, Hsf2, Hspa4, Hspa8, Hspa9, Iars1, Ifrd1, Ifrd2, Il2ra, Ints8, Ipo11, Ipo4, Ipo5, Ipo7, Irf4,
Klrk1, Krr1, Las1l, Lrpprc, Lyar, Mak16, Mdfic, Med7, Memo1, Morf4l2, Mrpl1, Mrpl15, Mrpl35, Mrpl47, Mrps10, Mrps18b, Mrps22, Mrto4, Mtap, Mthfd2, Mtres1, Mtx2, Naa15, Naa25, Naf1,
Nampt, Nap1l1, Nat10, Ncbp1, Ndufab1, Ndufaf4, Nek4, Nkain1, Noc2l, Myc, Nomo1, Nop9, Npm1, Nr4a3, Nsun2, Nucleolin, Nudt5, Nufip1, Nus1, Orc2, Otud6b, Pa2g4, Pabpc4, Pals2, Pdcd11,
Pelp1, Perp, Phb2, Pinx1, Pitrm1, Plod3, Pno1, Pnpt1, Polr1b, Polr1f, Ppa1, Prdx6, Prep, Prmt7, Prpf31, Psat1, Psmd7, Psmg3, Ptcd3, Ptges3, Pum3, Pwp1, Rad23b, Rangrf, Rapsn,
Rars1, Rbis, Rbpj, Rpf2, Rrp15, Rrs1, Rsl1d1, Ruvbl2, Rwdd1, Scoc, Seh1l, Sestd1, Set, Shmt1, Sigmar1, Slc16a10, Slc19a1, Slc25a37, Slc35h1, Slc3a2, Smndc1, Smo, Snx5, Specc1, Spire1,
Srek1, St6galnac4, St6galnac6, Stk39, Strap, Syncrip, Taf1d, Tcf4, Tcp1, Tfrc, Tg, Thoc1, Timcc, Timm9, Tle1, Tma16, Tmem97, Tnfrsf8, Tomm5, Tomm70a, Trmt10c, Tspan4, Tstd2, Ttc1, Ube2e1,
Ube2g1, Ube2v2, Uchl3, Uchl5, Usp39, Usp6nl, Utp15, Utp18, Utp25, Utp4, Vdac2, Wdr12, Wdr18, Wdr36, Wdr43, Wdr75, Wls, Xlr3a, Xpo1, Xpot, Yars2, Ydjc, Zbtb35, Zcchc10, Zcrb1
